# BRD-K98529522

Organism: Homo sapiens
Source: Harmonizome dataset LINCS L1000 CMAP Chemical Perturbation Consensus Signatures
Set type: small molecule perturbation
Association: gene-small molecule associations by differential expression of gene following small molecule perturbation
Measurement: gene expression by L1000 assay

Increased expression (224):
IL3RA, PEX2, VEZT, KCNJ5, JAM2, ADH1B, PLA2G1B, SYK, PRRC1, LYVE1, ZNF286A, OXTR, SUMO1, ACACB, CLN8, INSL5, ABCA12, CLDN8, USP29, MOGAT2, IL6R, MYB, SCUBE3, LRRC37A3, TASL,
EXOC6B, STAP2, TEX2, CELA2B, NR5A2, DCXR, GFI1, RASA4, MMP28, RAB14, RDH5, HSD17B2, GPBP1L1, INPP5B, UGT2B15, FLAD1, SYPL1, GTF2H3, PPIP5K1, AHSA1, KLK1, FAM153A, LILRB5, WIPF2, SSTR3,
INKA2, CCL27, CRYGB, POLG, ISOC1, PRTN3, CCDC71, FLCN, C7, BLTP2, SOX3, OPRPN, WDR26, ABCA3, PARD6A, MED1, EFNB1, MARCO, FAM163A, AQP8, CDK12, MS4A12, DLST, DBF4B, CEPT1,
ZNF224, SMCP, UBE2I, CHST5, PDIA3, SP100, UBE2Q1, TSPAN3, GPRIN2, CNIH4, USP39, QSOX1, TSHZ2, OR1F1, SIRT6, PNPLA2, CFAP70, GCG, GFM1, SLC25A28, NTSR2, SCAMP2, PROX1, ADTRP, CETP,
MAP2K7, CHAT, PPP6R1, TPP1, PLCXD1, ELANE, PHLPP2, NIPAL2, CTSG, CA2, ARL2BP, FOXL2, PIK3C2B, COL17A1, OLIG2, GP6, INE1, UBQLN4, TAOK1, RNF114, TNFRSF10D, SCPEP1, TDRD1, EPO, SUGP1,
GINS4, WDR76, NOCT, DDX3Y, HSD3B2, AUP1, DAPP1, LRRC36, LAIR1, POLR1B, IL17RA, ANGEL1, POU5F1B, SLC67A1-AS, VASH2, DHX38, PNLIPRP2, CCL23, PTK2B, XRCC2, SIRT4, MAX, LAMTOR2, TMEM143, GDPD2,
METTL25B, DNAJA4, XIAP, CCL8, USH1C, RFWD3, ZNF221, EIF4A3, SLC15A2, CHGB, ATG16L1, SFXN3, SLC25A23, GBE1, ATXN3, HAND2-AS1, PTPN6, RBM5, RAB21, NDUFAF5, TAF1, CTR9, OAZ2, PTHLH, MASP1,
ZNF646, LRCH4, ATF6, UNG, OR3A3, EPS8L3, ALPK1, EDEM3, U2AF1, DHRS9, TNRC6B, TNFRSF13B, BTNL8, SNX29P2, TNXB, ABCD4, KCNJ14, ATP8B3, FLRT1, NUP133, GH2, MAN2B1, SIKE1, MCOLN3, IGSF9B,
FUBP1, AIP, TSLIG3A, PRCC, NUPR1, ADCYAP1R1, TAAR5, UBN1, NASP, KCNK10, PHF21A, SERPINI2, IST1, ENPP1, TTC23, ZNF205, NARF, SEMA6D, ABI3BP, ARMC7, HESX1, LRRC75B, MFSD11, MBTD1

Decreased expression (209):
MAL, NKX3-1, PARN, LYPD3, CLDN4, KAZN, COL4A1, TACSTD2, PGGHG, SLC25A13, CRISPLD2, SPON2, UBL3, S100P, KLK3, SMAD7, GPRC5C, MXRA8, HES1, NOTCH3, BASP1, RCBTB2, CCDC92, COL5A2, PDS5B,
URB1, CD247, LEF1, PIGB, PHF11, PLEKHA5, NID2, COCH, IQSEC1, LOXL2, CD244, TPM1, PSMB9, TASP1, SLC22A4, CHN2, PTGES, TLE2, KLK2, NXN, SKI, EDNRA, ELN, KLF12, RAI14,
PDE4D, KIF5C, BACE2, PAPPA2, FOLH1B, DIRAS2, CHST2, FRZB, MAGEA12, OSBPL10, GZMH, PTPRD, MFAP2, TNMD, SSX1, KAZALD1, TGFBI, RIT2, ITGB1, DHRS12, MATN3, PLXDC1, UGGT2, FOXF2, C3orf18,
KLRF1, CCP110, ARHGAP6, CD8A, TENM1, CSGALNACT1, SIN3B, FN1, ZIC1, NINJ2, GABRG2, ACP3, PLBD1, SNCAIP, CHAD, LBR, TNFRSF14, CRNN, NUDT4, RHBDF1, CPLANE1, TBL2, COL5A1, CAMTA1, ENPEP,
DYNC1I1, GALE, SPOCK1, DOCK9, FAM149A, NEK11, TRPC1, FSTL1, PRR5, APBA2, COL4A2, ATP7B, UNC45A, KCNAB1, TMEM268, IFITM1, GRSF1, OLFML2B, SULT2B1, ADGRA3, SIK3, GBP1, METTL9, ADGRE5, ZNF239,
CHST15, DENND1A, CROCC, PRRX2, CRH, NEFH, ASAP2, DIMT1, SORD, ZNF37BP, ENTPD1, GZMA, IL5RA, GPATCH2, ITK, SLC1A6, SLC44A4, MAP2K4, LILRP2, PXDC1, BMP5, CA10, MAGEA3, PSMB7, SH3GL2,
ARAP2, SCN1A, AGAP1, GRM1, YAP1, KNOP1, PTPRG, CUL7, NAMPT, IFT81, TGM2, SLC25A15, BMPR1B, PITX1, S100A12, MSMB, NCBP3, SNHG32, COL6A2, NCOA1, PACSIN3, RPIA, MEAK7, CCNE1, GTF2IRD1,
PLXNC1, ALMS1, SRPK2, OPLAH, APLNR, LHX1, COL18A1, SOX9, TMEM267, RBFOX1, BCL7B, GPR65, GALNT2, TBC1D2, MAD1L1, SGCD, ZNF692, EML3, VCAN, SNAP91, SRPX2, GPRC5A, PPM1H, CDK19, CEP290,
SOHLH2, MCAM, SLC16A5, IRF1, CLIC3, LHFPL6, FHIT, TPD52, SRCAP
